Organism: Homo sapiens
Source: CM4AI KOLF21J CRISPRi Gene Perturbation Atlas, Harmonizome

Up-regulated genes (442):
PDGFB NHLRC1 TMEM222 SLC43A2 SLCO6A1 ROCK1 CSMD3 ZNF614 MVB12B EPSTI1 FRAS1 SLC9B1 NPIPB9 ITPRIPL2 TRIL RHOU MIA H2BC10 ZC3H10 CLEC4A AFAP1L2 FGF11 SLC35F4 ARHGAP18 ZSCAN31
AKAP6 DES PYGO1 HECTD1 ATP6AP1 BCL9L KLK14 ALDH18A1 KIRREL3 KRT7 CHAC1 NIPSNAP3B C1QTNF2 PXDNL COPS5 C10orf88 CEPT1 SEMA4A SHC1 MEI4 SRL PYROXD2 DDI2 HEBP1 FBLIM1
FAM133A SPDYE3 GLI1 H6PD ZNF200 SHROOM1 NSG2 CHIT1 FGF4 ECSCR IL18R1 WDR17 ANK2 CACFD1 SRC MMP16 GZF1 RTN3 SIAH2 H2BC26 AP3S2 AHSA1 ANXA4 CNNM1 AQP11
ZNF649 SACK1A CDX4 MFN2 CDKL5 DTX4 IZUMO2 KCNF1 IARS2 SNX19 ADGRL3 RIC8B UQCC4 SLC1A2 HDAC10 PDE1B DHX58 CORO1A MAP3K11 CYGB RFX7 WNT3A GTF2E1 RASD2 PRKCD
DCHS1 PHOX2A RNASET2 COL4A4 SASS6 GARIN2 SIPA1L2 USP40 UBALD2 CGNL1 STK16 MED11 ZNF563 TMEM26 SLC35G5 ARSD ISLR2 KLRD1 GPX4 PLIN4 PLA2G2A CPNE9 SHE PITPNM3 BFSP1
BARX1 DHPS CHDH HARBI1 SPICE1 ECI1 SMIM47 LRCH2 QPCT SHISA9 HELZ2 MYADML2 LRRC17 MAP3K2 FAM184B PTPRQ FLT4 TM4SF18 ADAM33 CBX1 SLC22A3 PRRG3 SLC67A1 CDT1 CCDC88C
BBS5 LYPLAL1 LRCH4 TAF6L BST1 SHISAL2A RASEF BMAL1 USP1 VMAC KIF5B DPAGT1 RADIL SH2D4B HAUS7 LRMDA ROPN1B RGS12 DYNC2I1 KIFAP3 ZNF653 MSL1 SLC25A26 CDH18 MPV17L
KCNH3 RAD21L1 RITA1 RENBP GINS3 ZNF2 MGA EPC2 PSTK FABP12 ANO10 BBS1 ANKRD31 TMEM42 PNMA3 CUBN RAB33A IL27RA BBLN THAP10 GPRIN3 RAD51AP1 H3C1 MORN1 CXCR6
ESS2 CTTNBP2NL CPTP HLA-DPB1 EML3 TIGD1 COL8A2 HNRNPH1 SLC22A11 ZNF195 TMEM79 RANGAP1 BICD1 VCP TESK1 CYBA CCAR2 MRO TDG SGO2 FZD9 YJU2 C1QTNF12 LYRM9 SMIM10L2B
INPP4B CDK3 CUL1 PTGDS VSTM1 IFT22 KATNAL2 ZNF485 LEAP2 DARS2 SOCS7 RPS29 ABL2 CDCA3 GCC1 SAP18 SLC10A5 TSPEAR RNF24 RNF128 NPHS1 SPINK8 UBE2QL1 ERICH6 MAFF
ACSS1 SCN2A ZNF664-RFLNA BRI3BP ATG2A APOBEC3F GNMT DEPDC1B PCSK2 SV2C PTPRK SPECC1 CFAP43 ZNF414 TBX6 H4C16 IFIH1 HSD17B8 TAC1 EFNB1 CCDC88B DACT2 FBXO43 ESPL1 FRMD5
LRP6 GRK7 FAM90A1 S1PR3 DIRAS2 SNTN OPTC OXSM FLVCR2 MRAP2 CCDC62 MSX2 NFATC2 HPSE2 CETP FLYWCH2 ANKRD36B NBPF8 ZBTB7B KIF2C GIP MAP7 PRR19 H4C3 N4BP2L1
BTNL8 FANCD2OS ZAR1L RAB19 CCDC102A ZNF793 UNC80 PRKCE TSPAN10 RNF31 ZNF285 TRIM54 ZC3H11C ZNF470 MT1M TMEM98 ICAM4 CLDN1 AK2 ZSWIM1 PRKRA DYDC2 APC2 NOMO2 LIN28A
GLYAT FAM3B TMEM121B CADM4 ZC4H2 ZNF214 PRPH2 NCEH1 HCRTR2 NOC4L ITIH4 CCDC158 PDE11A MXRA5 CIAO3 HYCC1 ZXDB ST3GAL1 ZNF483 RAB3A NHSL2 SAMM50 DAXX FHIP2B ACSS3
TBC1D10A HTRA2 IPO11 SAXO1 YPEL1 RNF32 RIBC2 SCN10A CD34 CNBD1 NPSR1 DST STARD8 MAPK12 ADAMTS14 POC1B-DUSP6 ORAI3 IFIT1 TMPRSS2 SYT7 NOMO1 FGF19 CLCN2 CAPZA1 NUCKS1
C6orf52 TIRAP ABHD11 TEN1 NPR2 GCNT4 ATPSCKMT C9orf43 FCSK GAS1 MED17 ZDHHC11B TNFRSF19 SEMA5B TOX2 FGFR3 PMF1 KCNK7 PNPLA5 SEPTIN5 MMP19 DLG1 PLEKHG6 CLTRN TTBK1
SLC12A5 PLEKHF2 INVS IGSF11 ATXN7L1 IGFBP5 INAFM1 PER1 ARX DPY19L2 ZNF747 CKB DNAH7 FAM47E XRN1 PTGDR SLC2A4 MNMIP1 NTMT2 ABHD14A MATN1 CTU1 GMCL1 ACVR1C UBE2D3
CFAP410 KLRF1 RTL8C ADAMTSL3 LLGL1 PIH1D2 PCDHGB3 VILL EML1 CYB5A ASAP2 PHKG2 NCBP3 SPMIP2 CTHRC1 PPM1F NMNAT3

Silenced gene: LTO1
